# SARS-BatSRBD_0Hour_23935999_GSE47962

Organism: Homo sapiens
Source: Harmonizome dataset GEO Signatures of Differentially Expressed Genes for Viral Infections
Set type: virus perturbation
Association: gene-virus associations by differential expression of gene following viral infection
Measurement: gene expression by microarray

Increased expression (300):
ASRGL1, HNRNPK, FCSK, MAN2C1, RPL28, ARID5B, SFXN4, UQCRFS1, CLYBL, ACOT2, MXRA7, FBXW5, MRPL48, PABPN1, HCG18, TMEM177, BCL3, CNNM3, CHST4, SUGP2, ADGRA3, DUOX1, ARL1, SCARA3, SLC1A5,
ITIH4, SLC66A3, FH, YJU2, SAC3D1, WDR6, PLRG1, DDRGK1, RAB26, MIRLET7BHG, FHIP1B, HAT1, CDC14C, HECW2, PIGH, TSEN34, IGBP1, PCCB, DGCR8, ZNF551, XKR8, CYBRD1, EPN3, IGFLR1, MRPS2,
MLST8, BLVRB, NTHL1, MRPL23, EIF2AK2, WASHC1, TMEM80, PTGES, SULT1A4, PRPF38B, MRPL12, HYI, NEU1, TMED4, ZNF716, PRMT2IP, MGC34796, SERP1, VPS36, TAF9B, MKKS, FASTK, ALKBH7, RUSF1, RNF17,
PRADC1, ATAD3B, MGC27345, CDC14B, ETV3, RTN3, ZNF419, CYP4X1, DNAJC19, TSFM, SENP3, NKX3-1, EOLA2, DPM1, HEXD, SAFB2, RPL15, ACSF3, RPL3, CFD, SETD3, TPTE, LRIG1, LLGL2, OSGIN1,
CD82, ZDHHC24, RNASEH2B, PHKG2, RBM10, SULT1A1, SLC5A6, PABPC1L, LMNA, DNAAF9, GCC1, CCDC57, SNU13, BIN1, OBSL1, RPL14, ALS2CL, ZNF335, PDE12, AMT, SIRAL2, GLRX5, PILRA, RAB4A, TRAPPC6A,
MTFP1, NGDN, GGA3, ANKRD65, BCAR1, SLC25A11, MUS81, SLC23A2, SREBF1, AKR7A2P1, SEPTIN12, PODXL, HSD17B8, TRAF6, AKAP8L, SETD9, RPL13A, GDF11, ZSWIM6, KEAP1, MTO1, ATP9A, ZCCHC14, PQBP1, LARGE1,
YJU2B, ZNF786, FHIP2B, ECSIT, PMS2P5, PDE1A, DIDO1, PACS2, TYSND1, SYDE2, MC1R, PAN2, ADIPOR2, NDUFS3, MST1P2, TOE1, RPL13, MACO1, SKI, POLG, NAXE, MXD4, SPECC1, SRRM2, MPC1,
TUBGCP6, PMS2P1, IL17RA, IL6ST, CYP4V2, NCOA1, URGCP, RABIF, SLC37A4, SERTAD4-AS1, ARAF, SUPT16H, LOC401320, TCF25, SMAD1, CC2D1B, ADGRG1, RGL2, RILP, AP5M1, GPATCH3, GUSBP11, MOSMO, AMOT, ARFGAP3,
USPL1, PCBP4, SLPI, CD302, HNRNPM, WNT5B, DLAT, RNPEPL1, DDR2, LTC4S, ZNF32, TALDO1, REL, REX1BD, LIPT1, DIRAS3, LINC00312, ACO1, SMIM10L2A, AHSA2P, HM13, MICA, PUSL1, PER2, SSH2,
C1QBP, KHDRBS3, MVP, MAST2, MRPS12, MYO1D, USP20, SCMH1, AMBRA1, TRAM1L1, GSTA2, SPTLC3, TNRC6B, SSNA1, MRPS18B, AK1, RNF220, SLC9A8, DDX55, RBM45, TRPC4AP, SLTM, TSC22D1, TRMU, EVL,
SNAP47, CACYBP, RAMAC, SCRIB, TWIST1, HNRNPL, NUAK2, PPP4R3B, FCMR, TMEM86B, CYB5A, ITFG2, RTL6, ZDHHC2, NFATC1, PKP4, BAHD1, SPHK2, PTPRG, MRPL58, TNS3, AP5S1, FBXO9, ITGB2, SRSF11,
CUL9, SLC30A1, CYP7B1, SMG6, EGLN2, TSC2, COXFA4, CENPBD1P, RBM39, TMED10P1, TRIM68, SOCS5, CDK5RAP3, ASPSCR1, CDC42EP4, RCHY1, TRMT1, PLPP2, DYRK1A, BAIAP2, LBX1, CHTOP, PCDHAC2, BMP8B, SARS2

Decreased expression (300):
CHM, OSBPL9, LINC00623, CASP4, PPARD, SAP30, METTL8, HIKESHI, PEX11B, RPP40, COL12A1, OCLN, HKDC1, ROPN1, TFPI, KLHL5, KLHDC10, GSTO1, GNAI3, GM2A, UBA6, DGUOK, LOC389831, BRSK1, FEZ2,
POGLUT1, KIF2A, ACOT9, WASHC5, ID3, MORC3, ACTR1A, FBXL3, NAA15, PRR5-ARHGAP8, SDE2, TIGD2, PPP4R4, UBAP2, PTEN, LYPLA1, GDF15, CCDC43, SNN, RIT1, PRR15L, LDHA, YWHAQ, MACC1, GABPB1,
PRXL2A, UBE2Q1, PPIA, DDX18, MAPRE1, POLR1H, ARAP2, MYO1B, CASP1, CHMP4C, TMTC3, SPDL1, MAP3K7, USP15, PWP1, FBXO7, GLMN, CPSF2, HAPLN3, NMRK1, TRIB1, CASP5, PERP, HOMER3, CAPRIN1,
MFF, GPR137B, MTMR14, GPSM2, FXYD3, CFL2, MPI, ARMC10, SLC38A1, INSIG2, PON3, DCTN2, RPRD1A, CD109, HSD17B1, VIPAS39, KLF3, FBXO28, MED17, GNAI1, KLF6, NCLN, BID, IRF5, DOC2B,
RAB42, CSE1L, NUP37, SIN3B, H2BC4, OASL, VKORC1L1, UROD, COPB1, MKRN2, PADI1, CTPS1, RAB6A, TRAFD1, ELP2, MRPS11, LSM3, MTRF1L, GEMIN2, WDR75, ETNK2, SMARCAD1, ARID4B, RELCH, ANAPC7,
NDUFS5, DUSP10, RARS2, EXOSC1, GOPC, TRAPPC4, DSG3, TRAPPC11, CSKMT, WRN, CNOT6, OCIAD2, VCF1, RASAL2, SKA2, USP53, AKIRIN2, MTMR9, MED23, ANKRA2, MESP1, NCBP1, PTPRR, UBE2D1, ELMOD2,
MREG, WNT7A, WDR12, OAS3, RNF139, HCFC2, SIRPA, MPPE1, SECISBP2L, TCP1, CCNH, PSMA2, EIF1, SSR3, BNIP3L, APOLD1, TMEM106B, PTPN12, TAB3, KIF18A, COPG2, RC3H2, XPO5, DQX1, RAB27B,
MEGF9, RPE, CCNYL1, MORC2, SNRNP27, FER, MZT1, CBX3, AIDA, LACTB, MAX, POLR2K, SLC19A1, POLR2G, SACK1F, UBE2L3, RAN, BMAL2, PSMG2, TLR3, KRT16P2, YARS2, CMSS1, FRK, PDK1,
INTS6L, PPP1R14B, KNTC1, MYO10, FOXN2, EIF3J, INTS6, LOC100130331, NR2C2AP, HES2, MTSS1, PRRG1, ECD, EMC7, GALNT7, P4HB, ABLIM3, KCTD15, PCDHB14, H2BC8, SAMD9, FBLIM1, DYNC1I2, AP3S1, ERRFI1,
SLC18B1, EMC4, ABI1, BAZ1A, MEF2A, KIAA1191, PRDX4, PHF23, FBXO22, FYB1, STK38L, SEC23IP, GLCCI1, BEX3, TPD52L2, COMMD4, HBP1, NRG4, COPS2, HEATR1, MICALL1, ANXA9, NCAPD3, FAM114A1, RALA,
TXNDC9, SASS6, MR1, POLR3D, SLC35B4, POP7, SPRING1, NAA30, ANAPC1, IMPACT, WDR36, ZNRF2, DNMT3A, SCNM1, MT1X, PNP, NCK1, FAM162A, PON2, TMEM40, INKA1, FAR1, LRRC8C, RBPMS, LOC285812,
DYNLT3, NSMCE2, USP6NL, DNAJB5, DLC1, DUSP7, STRADB, SLCO3A1, BTBD10, BORCS5, ORC5, CPAMD8, SMAD2, DUSP22, BTD, PPP2R1B, TPP2, PSMD14, PLEKHN1, IMPDH1, TRNAU1AP, TMED8, EPN2, PPP3CB, ARL5A

Study: GSE47962
Link: http://www.ncbi.nlm.nih.gov/geo/query/acc.cgi?acc=GSE47962
